Gene list: AATF KD human GSE45009 sample 2867
Species: Homo sapiens
Database: Enrichr library Gene Perturbations from GEO
Study: GSE45009
Set type: genes differentially expressed after knockdown, knockout, mutation or overexpression of the named gene
Resource: http://www.ncbi.nlm.nih.gov/geo/

Up-regulated or higher (225):
EGLN3, CORO2A, DDAH2, RAB31, AATF, AMZ2P1, PLLP, MAPK9, NEBL, GRK3, GDF15, LURAP1L, SLC6A16, NIPSNAP2, RAB26, POLR1HASP, PHC1, PELI2, CMTM4, HBE1, CILK1, PDLIM5, MBNL2, GABBR1, MGAT4A,
SLC25A6, CLDND1, GRHL2, SLC2A3, RAB5B, FAM107B, GLDN, KITLG, SORT1, SESN3, ALDOC, CNTNAP3, GSDMB, H4C2, NBEA, TMT1A, UBE4B, GPR15, SYT1, PDCD4, PDE5A, LINC00173, TBL1X, CRIP2, SETD7,
PGPEP1, GNAI1, GLIPR2, RPL23P8, MPP7, TSC22D3, SLC43A1, ARID5B, TCF7L2, ZSCAN31, RASSF2, GATD3, MKNK2, WBP1, SATB1, CBLB, CAPN6, ZNRF2P1, RASA4CP, DDIT4, CRYL1, HERPUD1, LGR4, KLHL24, RTN2,
ACADSB, CEP20, GAGE1, PCK2, LOC100134868, SYTL2, ANKRD6, FZD7, SLC6A9, PER3, ACVR2B, LIFR, RCN2, PSAT1, KAT6B, ESRP1, RBM47, NR2F1, ACAA2, BCKDHB, TNFRSF10D, PNPLA6, PTPRS, TP53INP1, TMEM74B,
UBXN2B, NOTCH3, EPN3, CERK, CTH, DEPTOR, PNRC1, PHGDH, METTL15, H2AC15, PCDHA13, ASNS, F2R, CDK19, ETV5, TFPI, PAIP2B, BCKDHA, ULBP1, SLC7A11, ID3, SYNM, PPIL2, ENO2, NT5DC2,
ANK3, CDKL2, SYT7, RHOBTB3, NIPSNAP1, BNIP3L, PDK3, EIF4B, LINC01089, AMN1, NPHP3, GNG7, FAM117B, GRAMD1C, LRP1B, PTMS, HOXB6, H2BC14, TM7SF2, MAN1A1, FRK, CRIPT, KLRK1, GPR162, GAS2L3,
ACO1, DPY19L1, ODAD2, KLRC4-KLRK1, HDAC11, SLC1A4, PTPN11, RGS5, SSBP2, RNU5D-1, DENND5B, CHAC1, TRIM2, SESTD1, H2BC7, MINDY1, PEG10, ERI1, UBALD2, NBR2, TC2N, JDP2, PRR11, TRIB3, DLG1,
ELF3, SAT1, DDIT4L, LIMS1, PLCB1, GM2A, LINC01963, LYRM9, EXPH5, ANKRD22, OR51B4, KLRC4, HLTF, TMSB15A, INPP4B, PRKAR2B, CNTN1, MAP1B, BAIAP3, RDX, PAPSS2, REEP1, FANK1, DLGAP1-AS1, GPT2,
RASA4, RPL13AP20, RTL5, RGS2, H4C4, DBP, SYCN, HKDC1, L3MBTL3, CEP70, TBC1D16, CCNG2, NDRG1, FLJ33544, FGF19, PBX1, PDZD8, KCNMB4, ZNF204P, USP32P1, LOC728323, CASTOR2, SFT2D2, PHF20, ARB2A

Down-regulated or lower (375):
ABL2, ABLIM3, ACSL5, AEN, AGPAT4, AGPAT4-IT1, AIFM2, ALKBH8, AMOTL2, ANKRD13A, AP4B1, APOL1, APOL2, APOL6, ARID3B, ASAP2, ATF3, ATG12, ATOX1, AXL, B2M, BACH1, BATF2, BCAR3, BCL2L15,
BIRC3, BST2, BTN3A2, BTN3A3, C11orf24, C1orf116, C3, CAPN2, CASP4, CASP7, CAVIN1, CCL20, CCL5, CCN1, CD22, CD274, CD58, CD59, CD68, CDA, CDC14A, CDC25A, CEACAM1, CFB, CHAC2,
CHST11, CHTF8, CLTB, CMPK2, CMTR1, COL12A1, CPA4, CPEB2, CSF1, CST6, CTSL, CXCL1, CXCL10, CXCL11, CXCL8, CXXC1, CYLD, CYTOR, DDX60, DHRS2, DHX58, DNTTIP2, DTX3L, EHD4, EIF2AK2,
EIF5, ELF4, ELK3, EMC3, EMP1, EMP3, EPHA2, EPSTI1, ERAP1, ERAP2, ETS1, F3, FAM222A-AS1, FAM25A, FANCM, FAS, FASTKD3, FERRY3, FGD6, FGF2, FGFBP1, FHL2, FJX1, FNDC3A, FOSL1,
FYCO1, GALNT18, GALNT5, GALNT7, GAS6, GBP3, GCNT4, GEMIN4, GEMIN5, GJB3, GLA, GPAT3, GRB10, HCP5, HDAC9, HELZ2, HERC5, HERC6, HLA-A, HLA-B, HLA-C, HLA-E, HLA-F, HLA-G, HLA-J,
HLA-L, HMOX1, HRH1, HSH2D, HSPA1A, HSPA1B, HYCC2, IFI27, IFI35, IFI44, IFI44L, IFI6, IFIH1, IFIT1, IFIT2, IFIT3, IFIT5, IFITM1, IFITM3, IFNGR2, IFNL1, IFNL2, IFNL3, IGFBP6, IL15,
IL15RA, IL6ST, IL7R, ILF3-DT, IRAK2, IRF1, IRF7, ISG15, ISG20, ISG20L2, ITGA6, JUN, KBTBD8, KCNQ4, KLF10, KLF4, KLHL21, KLK6, KRT15, KRT81, KRTAP2-3, LAMA3, LAMB3, LAMC1, LAMC2,
LAMP3, LAP3, LGALS3BP, LGALS9C, LIF, LOC100127972, LOC100133299, LOC388022, LOC653653, LRIG3, LTN1, MACC1, MAOB, MASTL, MDGA1, MDK, MFSD2A, MICA, MIR19B1, MISP, MLKL, MT1E, MT1X, MTFR2, MX1,
MX2, MXD1, MYD88, MYEOV, MYO1E, N4BP1, NAV2, NAV3, NCF2, NFE2L3, NFKB1, NFKB2, NFKBIA, NLRC5, NMI, NOCT, NOL6, NRP1, NT5E, NTSR1, NUAK2, OAS1, OAS2, OAS3, OASL,
OGFR, OPTN, OR3A3, PAK1IP1, PARP10, PARP12, PARP14, PARP3, PARP9, PDLIM7, PGM5P2, PHF11, PIGW, PITPNC1, PLA2G4C, PLAAT2, PLAAT3, PLAAT4, PLAU, PLAUR, PLCB4, PLEK2, PLK2, PLSCR1, PMAIP1,
PML, PNPT1, POP1, PPIC, PPP1R15A, PPRC1, PRSS23, PRSS3, PSMB9, PSME1, PSME2, RAET1E, RAET1L, RAF1, RASGRP3, RBP1, RELB, RIGI, RIOK2, RPS6KC1, RRS1, RSAD2, RTKN, S100A10, S100A16,
S100A3, SAMD9, SAMD9L, SAR1A, SAXO2, SDC4, SECTM1, SEMA7A, SERPINE1, SFR1, SH3TC2, SHFL, SLC22A1, SLC30A1, SLC35C1, SLC37A2, SLC38A5, SLC41A2, SLC61A1, SLCO1B3, SLFN5, SMPD1, SNAI2, SNORA16A, SNORA4,
SNORA5A, SNORD14E, SNORD50B, SNORD51, SP100, SP110, SPAG9, SPRY2, SQOR, SRPRB, SRPX2, STAMBPL1, STAT1, STAT2, SVIL, SYS1-DBNDD2, TAP1, TAP2, TCN1, TCN2, TDRD7, TEFM, TEP1, THBS1, TIGAR,
TINAGL1, TIPARP, TLR3, TMCO1, TMEM138, TMEM267, TMEM62, TNFAIP3, TNFRSF10A, TNFRSF12A, TNFRSF9, TNFSF10, TNIP1, TRANK1, TRHDE, TRIM14, TRIM21, TRIM25, TRIM26, TRIM5, TRIM6-TRIM34, TRIM8, TRIML2, TRMT13, TSLIG3A,
TTPAL, TYMP, TYW2, UBE2L6, URB2, USP15, USP18, VCAN, VWC2L, WASHC3, XAF1, YOD1, ZBED2, ZBTB11-AS1, ZBTB32, ZC3HAV1, ZEB1, ZFAND2A, ZFP36, ZFP36L1, ZNF185, ZNF230, ZNF35, ZNF847P, ZNFX1
